UBC
Homo sapiens, CM4AI KOLF21J CRISPRi Gene Perturbation Atlas, Harmonizome

Up-regulated genes (235):
VDAC3, CNTN6, ADD1, C11orf16, SELPLG, CLDN34, CLEC2B, SMIM45, CROCC2, CLCA2, CDH15, CYP4B1, COQ8B, COX4I2, ULK4, OR10A2, CLU, TMEM82, GNG5B, FMO2, CD7, MYMK, GPR85, MS4A14, HPS5,
HGFAC, CCR6, GPR21, MYOM2, HEPACAM, TEKT2, GOLGA8N, TMEM276-ZFTRAF1, ETV3L, SIN3A, TWIST2, LAPTM5, BRDT, HAUS8, GDPD3, KCNF1, XKR3, CHD3, SIDT1, MINDY3, ADRB3, PLPPR1, ZIC4, ZIK1, MEIG1,
ZNF557, TAS2R1, TUBB8, PTPRA, ACOT2, SNAI2, AWAT2, BIRC2, SLC23A3, ZNF568, DUSP13B, C6, USP26, CIMIP4, GMNC, SLC7A4, C20orf202, COX19, CCDC163, TCP11, EDAR, MR1, ELF2, IGF2, MROH2B,
ACP4, FBXL7, DND1, C1orf87, CHRNA6, PAX7, CCL23, MYO1H, PTGER3, IGIP, ERP27, NGB, APCDD1L, NCAM1, TMED5, SRGN, TCAF2, PMIS2, GPBAR1, ENTPD8, CFAP74, TSPAN1, GYPB, GPC3, GPR37L1,
FH, FIGLA, DCAF12L1, TRPV5, ANKRD2, NLRP3, MYLK2, FBXO40, MRPS7, WFDC9, ELP6, GRAP, MLC1, GLT1D1, CCDC14, ADAT3, FRAT2, UTS2R, PKD2L1, NPIPB8, BRINP2, SSTR5, MYH13, LDHAL6B, MOV10L1,
BCAS1, NT5DC4, PAN3, WDR87, LPIN1, ARL5C, IL36G, PTH, WDR97, ANXA10, KCNA2, ASB4, INHBC, PCK1, BTBD19, DSG1, ZSCAN23, GOPC, FGF9, DBR1, ZNF554, APBB2, TARM1, FLRT3, GNGT2,
ITGAD, BMP3, EPPIN, HAUS3, RAX, C1QTNF9, PRDM16, ART4, MS4A7, PGAM4, OTUD6A, RFPL3, P2RY1, CLEC17A, PPDPFL, IQCN, FAM167A, SAXO1, TMIGD3, UBA7, TEX101, GLYAT, C1QTNF9B, ADAM21, ZC2HC1B,
TAS2R3, SLC46A2, POFUT3, MGP, OASL, TTC24, LAMA3, FYB2, PROSER1, S100A14, CATSPERT, HAUS6, ATP10B, OR5B2, OXT, KCNJ1, IGFL4, RSPH10B, QNG1, KHDC3L, IBSP, B3GALT1, TMEM125, F2, P2RY13,
GOLGA6L7, TMEM150B, LCN12, BCO1, PHIP, MAGED4B, IL1RN, HSPA1A, NUTM2A, TRAF5, PTPN22, ATG16L1, ADAMTS7, ACSM4, CD163, GALNT5, FGR, IMPG1, MRPS33, DNAH12, LURAP1L, LVRN, CCL3L3, RMDN1, ZNF253,
CATSPERH, EID2, DDHD1, FRG2C, DCBLD2, MYL4, SUN3, ALLC, VSIR, PRR35
